Organism: Homo sapiens
Source: Enrichr library RNAseq Automatic GEO Signatures Human
Set type: genes differentially expressed between conditions of a GEO RNA-seq study

Up-regulated or higher (250):
XIAP, RFX3, GOLM1, CLCN3, SESTD1, REL, ANKRD10, MTUS2, ZMYND19P1, GTF2E1, LZTFL1, CD44, ARFGEF1, DCPH1, PRKX, CPOX, MTMR6, IL18, AGPS, RSPH3, TRAM1, EIF2S3, HIBCH, POC1B, AFG2A,
MGST1, GALNT3, POLR2D, ZNF512, GCNT3, SPAG16, MFSD1, MPZL3, REST, ACBD5, ZFAND1, EDAR, VPS13A, MAK16, VPS26A, TMEM184C, UHMK1, OGFOD1, DMBT1, TRPS1, DESI2, TRAF3IP2, NUP43, NAA30, NDUFS1,
ASF1A, MIER3, APAF1, DIS3, ZNF404, GOLGA5, GSKIP, VCPKMT, LYZ, PPAT, TVP23B, TAF11, RPF2, GASK1B, ZNF260, RP11-466H18.1, ANXA7, VPS4B, STC1, LL22NC03-80A10.6, COX15, SETD7, ATP6V1A, RELCH, AL161905.1,
SREK1IP1, IFT80, SLC6A14, ZNF805, SLITRK6, STK38L, DDX3X, CMTM4, YTHDF3, OR11A1, HSPA13, NHLRC2, PTPRM, RAB11FIP1P1, NKTR, NOSTRIN, ZNF708, PRDM14, EXPH5, XRCC4, ZNF45, MOAP1, ANKEF1, ADD3, CLEC2D,
SACK1B, AIDA, CCDC174, KIF3A, MRPL44, TMED5, LIMA1, RIOK3, HSD17B11, METAP2, TMCO1, RTN2, ESD, NCOA4, ZNF449, HOOK3, SEC22B, ARID4A, SELENOI, IKZF5, HSP90AA1, FBXO34, ANTXR2, CDK7, MDN1,
ZNF200, TMEM33, ZNF780B, TMEM41B, MIGA1, FMR1, CLPX, RP11-705C15.2, POGLUT3, BOD1, BAG5, PDLIM5, STK17B, RCHY1, ZNF227, CPNE3, USP53, BDP1, NDC80, SMIM13, SLC60A2, STON2, PPP2R3C, LNPEP, DTD2,
BCL2L2-PABPN1, NAP1L6P, RPS18, CD36, GALNT4, ATP11B, ARHGAP29, HAUS3, UBE2A, BICD1, PAQR8, RABGAP1L, KIF14, TMEM50B, NOS2, RP11-762I7.5, TLN2, RP5-1022E24.6, ARL14, IQGAP2, RP11-572P18.1, NOAZFP, SGMS2, NCOA7, AP3M2,
TAF1B, ZNF432, TM4SF20, HPS3, RALGAPA2, ERN2, FAM76B, DGKH, SH3BGRL2, SLC19A3, PPID, LRRC58, ELOVL7, NFYA, RAI14, RBM27, CACNA1E, SCAF11, RAD21, NBR1, RIT1, DUSP6, FBXO33, RP11-77K12.5, UTP25,
POLR1E, XRN1, BMS1P2, PANK3, ZNF431, GLS, UGT2A3, INTS7, ACBD3, SPRY4, AC255361.1, PCYOX1, PGBD2, ZNF33A, GNAI3, ALOX5, RNF6, CCP110, EIF3M, NRAS, MECOM, FMN1, GCNT1, RGPD6, RNF19A,
CNIH1, CDK1, UBA3, TRAF6, RIMBP3C, F11R, SNX16, ID1, C18orf32, FEM1C, CDC27, SPPL2A, BRD10, MRPL50, RP11-603J24.9, WDR5B, CTDSPL2, HTRA1, NIF3L1, RP11-488L18.4, ZBTB26, EHBP1, TOPORS, FNDC3A, RPS3A

Down-regulated or lower (250):
CYGB, PLEKHB1, SEMA3A, TTYH3, PRR36, AQP1, PLA2G2A, MICALL2, TSC22D4, PTPRU, MAFF, PPIE, RFXANK, FCGBP, KDM8, DYNC2I1, LMTK3, SYNPO, SLC33A2, SLC5A1, EGLN3, EVI5L, AC017078.1, IL17RE, MPDU1,
SYTL1, RP11-146B14.1, LGALS1, ARHGAP23, SLC6A9, ADM, DEPDC7, DVL2, TTLL6, CHTF18, PLEKHG7, AMN, RP11-29O13.1, NPAS1, GPR75-ASB3, BAIAP2, EHD2, RP11-106M3.2, EPOP, NES, CTSD, H2AJ, AURKAIP1, ADAMTS7, TAPBPL,
TMLHE, H3-4, CHLSN, RP11-80H5.5, SELENON, ABHD11, TENT5C, CA9, PTCH2, PROCA1, LMF1, TNFRSF1B, QSOX1, MNX1, PCDHB8, PPDPF, SPTSSA, AP5B1, MPV17L2, TCIRG1, GET4, WAS, PYCARD, ARHGDIB, PIP5K1C,
ECE1, DOK7, TSR3, KRT7, CPTP, ZNF428, PALD1, YBX2, CFAP45, ASCL2, SGSH, ADGRG1, PPP1R35, KCTD11, PPP1R1B, VPS37D, MT1X, NR4A3, VAT1, PTPN18, BBC3, SENP3-EIF4A1, FAM219A, AC010970.2, ZBTB46,
KLF12, B4GALT2, PLXNB3, RP11-474G23.1, CTNNBIP1, PM20D1, SYNGR3, ECHDC3, KLK1, CFAP161, TCEA1P2, CCDC17, TRPM5, SENP3, TYMP, IRF2BP1, PTPRH, CENPS, CYP27B1, RELT, IDUA, TLNRD1, GPR137, ENHO, RP11-1415C14.3,
PET100, KDF1, PPP1R3F, ZNF76, HIC1, SAMD10, ELAPOR1, RP11-307N16.6, RP5-1041C10.3, FAM156B, REEP6, FAM131A, KLF4, SHROOM2, CDPF1, TIGD5, LIF, CCK, TP73, CHST14, EMILIN1, MTCL2, HOXA3, AC004754.3, SBK1,
ZNF688, PTP4A3, CCDC106, STING1, TECRP1, MPG, MZT2B, NTSR1, TP53I13, TTC39A, GRINA, CISH, ZNF608, KLC2, ZDHHC12, ZBTB7C, GUSBP9, SLC25A10, RP11-291L22.9, ZNF628, ARHGAP4, GLIS2, LINC03040, RP11-321N4.5, COX8A,
CYP4F11, RPP21, ARSA, AC004840.8, H2AC25, CCNO, TRIM29, PEX10, PARP10, PPP2R3B, MUC5B, FAM43A, DAGLA, GPAA1, MYEOV, DPEP1, BAX, SHD, GCAT, SLC34A3, ZNF488, MRPS21, LRWD1, H3C11, RHBDD2,
NCAM1, RP11-989E6.13, ZNF593, HNRNPUL2-BSCL2, DTX2P1, TMEM250, RP11-34P13.15, PROM2, CTD-3088G3.4, CRISPLD2, COL18A1, ANGPTL8, MT2A, MTPN, HSD17B1, MEX3B, PAQR7, FXR2, CAMK2N2, LCN12, GPC3, RP11-565P22.6, POLR2J, ZBTB45P1, HYI,
TMEM102, SLC46A1, PARD6A, LYPD3, MICB, PRR7, MOCOS, SPDEF, EDN2, SLC38A5, CRYGS, FZD2, AC093616.4, FNDC10, FBXL19, ZNF580, JUND, NAV2, KREMEN2, CCDC126, RP13-39P12.2, LY6E, MNMIP1, DISC1, CYP2T3P

Set: Cirrna-Seq Fourth Passage 5-Fu GSE145894 1
Study: GSE145894
